Gene set: Diethylstilbestrol-120 uM in DMSO-Rat-Primary rat hepatocytes-1d
Species: Rattus norvegicus
Database: Enrichr library DrugMatrix
Set type: genes differentially expressed in rat or human cells and tissues after a compound
Resource: https://ntp.niehs.nih.gov/drugmatrix/

Up-regulated or higher (251):
Dpm2, Gar1, Hspa5, Alb, G6pd, Eef1b2, Ube2f, Rbm10, Rpl23, Dnajc3, Atp5mc1, Thap3, Dennd5a, Itpa, Srm, Tmed2, Rsl1d1, Mrps12, Tcp1, Pmm2, Polr1h, Rnasek, Ssna1, Mag, Polr2i,
Pole4, Syvn1, Mrps18b, Arfgap3, Glod5, Immt, Pdrg1, Ephx1, Myadm, Emc6, Akap17a, Psmd2, Pdia3, Abcf1, Selenbp1, Prph, Spcs3, Copg1, Utp3, Atosb, Wbp2, Nqo1, Dnase2b, Pdia5, Ywhag,
Cisd3, Manf, Eif2s1, Eif2s2, Eif4ebp1, Rad23b, Sephs2, Wfdc2, Rheb, Osbp, Mtor, Rpl12, Psmd12, Sgta, Jtb, RGD1563521, Zfp330, Chac1, Smim14, Acy1, Cisd1, Tmem248, Ppm1b, Psmb7, Mrto4,
Shmt2, Cnpy3, P4hb, Gspt1, Maml3, Tmem254, Chkb, Stk10, Tmem147, Cyp1a1, Ctsd, Reep6, Tmem222, Ifrd1, Dynll2, Scnm1, Oser1, Hip1r, Gstp1, Smpd1, Uso1, Psmd9, Tfg, Tmem97, Tram1,
Ppa1, Asns, Arf4, Gadd45gip1, Tmem134, Mrfap1, Acaa2, Tmem39a, Phb2, Jagn1, Lyar, Herpud1, Lars1, Tmed10, Smad5, Naxd, Osgin1, Gnpnat1, Akr7a3, Fcf1, Hmox1, Psmd4, Rps11, Banf1, Srsf5,
Baat, Ttc1, Rps20, C18h18orf32, Canx, Psat1, Gtpbp2, Rexo2, Tm9sf1, Cldn3, Bag3, Eif3g, Vdac2, Akr1b15, Amigo3, Tmem214, Dusp5, Isyna1, Vps25, Ppp2ca, Sod2, Ssr2, Adprs, Rnf10, Atp6v0b,
Hadhb, Abhd2, Plpp5, Plk2, Mrps7, Rrp7a, LOC100912041, Slc7a1, Fosl1, Mgmt, Psmc4, Ddx24, Ubl4a, Srp68, Usp5, Ceacam9, Nop58, Sdf2l1, Sec11a, Rpl6, Mrpl15, Slc3a2, Kcna2, Dnajb9, Gadd45a,
Dnlz, Sec23b, Pck2, Cth, Nupr1, Prkcz, Abcc2, Akr1a1, Tmed7, Pelo, Slc38a2, Pts, Ntmt1, Mthfd2, Adh1c, Vps51, Pdia4, Atad3a, Nsun2, Fkbp11, Sdcbp, Emc3, Dot1l, Akr1d1, Lamtor1,
Ugdh, Pacc1, Psph, Sec22b, LOC690257, Itgb1bp1, Hspa8, Ngdn, Nherf1, Cyb5b, Trim28, ARD1, Rnh1, Acox1, Zfp655, Bzw1, Hmgcr, Uap1l1, Bckdhb, Hnrnpm, C1qbp, Tmed9, Ccdc86, Sec11c, Ssr1,
Mogs, Serp1, Tmbim6, Sars1, Taldo1, Atf3, Creld2, Cavin3, Hspb8, Ddx1, Bsg, Kdelr2, Ctsl, Brd2, Pgk1, Etf1, Tmem256, Rbpms2, Trim27, Psmb3, Tln2, Zwint, Aox1, Tubb5, Gsta2,
Mbd3

Down-regulated or lower (349):
Acadl, Acta1, Acta2, Adss2, Adtrp, Auh, Agrn, Alcam, Aldh3a2, Ang, Ankrd13c, Anp32a, Anxa5, Apcs, Apoa1, Apoa2, Apoa5, Apoc1, Apoe, Arhgap8, Arl6ip5, Asgr1, Atp5f1a, Atp5f1c, Atp5mf,
Atp5pb, Atp5po, Atp6ap2, Azgp1, Babam2, Bcap31, Bcas2, Bex3, Bmp1, Bnip3l, Bri3, Btf3, C13h1orf115, C1s, C2, Ca3, Cacul1, Calm2, Carhsp1, Cav1, Ccl2, Ccn2, Ccni, Cd1d1, Cd276,
Cd63, Cdc42, Cdc50a, Cdh17, Churc1, Cib1, Cideb, Clta, Clu, Cnih4, Cnp, Cnppd1, Comt, Cops9, Cox7a2l, Cp, Cpb2, Cr1l, Creg1, Cstb, Ctnnal1, Ctsf, Cxcl11, Cxcl16, Cxcl9,
Cyb5a, Cyp1a2, Cyp2c11, Cyp2c22, Cyp2c6, Cyp2e1, Cyp3a18, Cyp3a23-3a1, Dhrs1, Dio3, Dnpep, Dpp4, Dsp, Dstn, Dusp3, Dync1i2, Dync1li2, Dynll1, Ebpl, Ei24, Eif3h, Eif4g2, Emc10, Enc1, Enpep,
Ergic1, Esd, Ethe1, F10, F5, Fabp1, Fth1, G0s2, Gabarap, Gbe1, Gc, Glmp, Glod4, Glul, Gpat4, Gpm6a, Gpnmb, Grpel1, Gstm1, Gsta3, Gstt3, Gtf2b, Gypc, Havcr1, Hikeshi, Hmgn1,
Hmgn3, Hnrnpk, Hp, Hprt1, Hrg, Hsd17b6, Hspe1, Il1rap, Ilk, Insig2, Irf1, Irf7, Isca2, Itgb1, Itih3, Itm2c, Kdelr1, Khk, Kifap3, Klf6, Pnp, Kpna3, Lamp1, Lamp2, Ldha,
Ldhal1, Lgals3, Lgals3bp, Lgals8, Lhpp, Lipc, Lmbrd1, LOC100125365, LOC100910973, LOC120101643, LOC685548, Lsr, Lurap1l, Lyplal1, Mal2, Manba, Map2k5, Mapre1, Mat2b, Mfge8, Mfn2, Mgat4b, Mgst1, Micos10, Mif,
Mpc1, Mrpl16, Mrpl17, Mrpl18, Mrpl43, Msmo1, Mtarc2, Mtx2, Mxd4, Nap1l4, Ndufa5, Ndufb8, Nedd4, Nedd8, Nek7, Nfe2l2, Cbfb, Ninj1, Nipsnap3a, Nlgn2, Nme2, Nnt, Nr0b2, Nrep, Nudt21,
Orm1, Osbpl9, Ostf1, Oxa1l, Pah, Paics, Palm2akap2, Park7, Pcbp1, Pdlim1, Pecr, Pfdn5, Pgam1, Pgap6, Phlda3, Pitrm1, Pkp2, Plaat3, Plbd2, Plpp2, Pnrc1, Pon1, Pon2, Popdc2, Ppfibp1,
Ppp2cb, Ppp2r1b, Prdx1, Prdx4, Proc, Psma2, Psma6, Psmb10, Psmb4, Psmb9, Psme1, Psme2, Psme4, Psmg1, Ptpn11, Pttg1ip, Rab17, Rack1, Rarres2, Rbbp7, Rbis, Rbm3, Rbp1, Resf1, RGD1564906,
Rhoa, Rhoc, Rhog, Rida, Rnase4, Rnaset2, Rnf128, Rnf130, Rnls, Rpl10, Rpl10a, Rpl21, Rpl32, Rpl35a, Rpl39, Rps10, Rps15, Rps17, Rps19, Rps5, Rps6, Rps7-ps20, Rps8, Rpsa, S100a10,
S100a16, Sc5d, Sdhd, Selenof, Selenoh, Selenop, Selenow, Serpina3c, Serpina3m, Serpina3n, Serpinb9, Serping1, Sft2d2, Sh3bgr, Skap2, Slc22a1, Slc2a2, Slc31a2, Slc39a8, Snrpel1, Snw1, Spns1, Spp2, Sptbn1, Stap2,
Sub1, Sult1a1, Sult1e1, Swi5, Sypl1, Tacr1, Tagln, Tagln2, Tbca, Tceal9, Tes, Tfam, Tgm2, Tle5, Tm4sf4, Tmem176a, Tmem205, Tmem43, Tmem50a, Tnfrsf9, Tnip1, Tpt1, Trap1, Tsc22d1, Tsen34,
Tspan3, Tspan31, Txn1, Ube2l6, Ube2r2, Ubl3, Ugp2, UGT1A6, Upb1, Uqcrc2, Uqcrh, Urah, Usp33, Vdac3, Vkorc1, Vmp1, Vtn, Wbp1l, Wdr1, Xpc, Xpo7, Zfand6, Zfp36l1
